# CPC014 MCF7 6H-mls-0435541.0001-10.0

Organism: Homo sapiens
Source: Enrichr library LINCS L1000 Chem Pert
Set type: genes differentially expressed after treatment with a drug or compound
Resource: https://clue.io/

Up-regulated or higher (22):
ACTN2, ALDH3B1, ATP11B, C5, CDHR1, CRY2, DNASE2, EPN2, ERLIN1, FRS3, FSCN1, GADD45A, GDI2, GID8, GLO1, GNG12, GPRASP1, KLK13, MCOLN1, SSBP2, TMEM39B, TPM1

Down-regulated or lower (2):
- CDK5R1 (cyclin dependent kinase 5 regulatory subunit 1)
- CASP1 (caspase 1)
